Set: P2RY8 knockdown 96h HT29
Species: Homo sapiens
Database: Enrichr library L1000 Kinase and GPCR Perturbations
Set type: genes differentially expressed after knockdown, knockout, mutation or overexpression of the named gene
Resource: https://clue.io/

Up-regulated or higher (300):
USE1, CDKL2, DUS1L, ENOX1, MAGI2, WWP2, GZMK, DDX39A, SHANK2, TTC1, MS4A5, CLCN4, BMP8B, TRIM15, BCKDHB, ZFP37, HSPBAP1, RGS12, CNKSR2, BMP3, PPIH, FLJ20712, CLEC4E, CSN3, DAB1,
TXLNG, TMPRSS15, ADAM22, USP29, PDE1C, TFE3, SLC25A28, ARGLU1, MAST2, PPID, DEFB4A, MED31, HNRNPA0, LRRC23, OR7C2, PIK3CG, FBXO11, OPRM1, SPAM1, LIPE, PPP3CB, NOP16, SMCO4, MAPKBP1, SH3BP1,
DKFZP434C153, DDX17, BRCC3, SPINT3, SPCS3, ANGEL1, RPGR, PLPPR2, NFKBIB, ESRRB, RXRA, ACTR3B, TNFAIP8, CRYGB, PDCD5, CCN3, NDUFAF5, NUP214, KDM6B, ST8SIA5, PRDM5, CC2D2B, CMC2, RPL7A, TARS1,
TALDO1, ACTG1, KRT35, TNK1, TAS2R16, KRTAP5-9, PSMA5, PTPRJ, ITGAX, TNFRSF10C, EXOSC5, RPS10, NPVF, AFF2, EPHA3, CTAGE1, SYT13, LOC100131825, HS3ST3B1, LONRF3, EIF4E2, HECW1, FBXO4, RPL28, DNAJC16,
SH3TC2, CRLF2, CGRRF1, PTTG3P, ACSL4, GABRA3, EPS8L3, ZNF236, FGF12, ERN2, ZNF75D, TIAM2, ZFAND6, MAGOH2P, NAXD, HERC2, ST8SIA2, CA14, AOX1, ZMYM3, SPRYD7, ITIH3, HLF, C10orf95, HNRNPM,
AMZ2, ETV6, LOC100131510, POU4F2, OCRL, LOC441601, PPAN, HLA-DRB4, C1orf216, PIK3C2B, MC2R, ZMIZ1, DIAPH3, DESI1, GNAT3, NPHP4, LOC100507619, CDS1, FBXO22, B3GALT1, ZNF613, KIR3DL3, EAF2, ACR, ZNF287,
CNTN2, KAT8, FAM86C1P, DPY19L1P1, RBKS, CAMTA1, CXCR5, PIN1, HYMAI, MCUR1, ANKRD1, HTR3B, CD300C, C22orf46P, NCS1, AGA, PON1, ERC1, SCN10A, TUBA1B, DRICH1, KRTAP1-1, SLC66A3, CUL3, KIR2DS5,
HAUS6, FAXDC2, MAK16, GUCA1A, ACOX3, SLC19A4P, MMP19, KLHL21, TNR, IRS4, ANKH, EIF3A, HS3ST1, RPAIN, SEC22B, VCPIP1, SIL1, MAP2K3, AKIRIN2-AS1, DLG5, SBSPON, SEMA7A, DDX49, VIPR2, TRIM48,
TRAV8-3, NHLRC2, GP6, JAM2, PKN2, HNRNPA2B1, RPL13, DOCK5, MRM1, ZNF202, MRPL52, KCNJ10, NSUN7, STAG3L4, MYC, PRKAA2, PTPRT, UBE2D1, HERC4, ERCC4, ARHGEF11, CRADD, CD101, GOLGA8A, BCL10,
HSPA1L, MAMLD1, PTPN4, OPCML, LUZP4, RRP8, AKAP11, CNTN5, TGFBRAP1, ACTR8, ITPA, CCDC90B, DFFB, MRPL4, ADIPOQ, OR2B2, AMFR, GFM1, OPA1, PAPOLA, TRAIP, BTNL3, TNFRSF9, ASAP1-IT1, NAV3,
PSG1, CREB3L1, TIMM23, TBXT, TAS2R14, MRPS22, GRIK2, CUL2, GPR107, PLSCR2, DTWD1, IQCB1, KCNV1, C14orf93, BCL2L14, DNPH1, ZSCAN12, PARK7, GRM7, ZNF7, HOXD11, NDUFAF7, PORCN, SNX15, GATAD2A,
MNX1, TMUB2, TNIP2, TYMP, CYP2C18, ATP5IF1, LAS1L, ZNF580, BBIP1, RPS8, ANKRD55, PIGL, LSM4, MC5R, TRMO, TIMM8A, SGCD, KIF20B, KIR3DX1, KCNMA1, SLC38A10, MIER2, TMEM212, PTAFR, FASTKD2

Down-regulated or lower (300):
BMP8A, KLK15, RAD51B, PTPN12, NFYA, TBX2, ZNF24, ATP6AP1, RMND1, AMBN, POM121, COL11A2, KLF6, CDK16, IQCE, C5orf22, BCHE, SEC24B, MMP11, TXNDC9, ZNF576, GPR32, PTH1R, PLOD3, KIF5C,
SYT17, RHOC, PMCH, PTGES3, DRD4, TSR2, MMP24, ITGA3, SACM1L, HCN2, WSB2, SH2D3C, HSD17B14, HDAC11, INPP5J, PTPRCAP, DDC, USP10, FETUB, RPL10, POU6F1, SIX5, UNC5B, NEU2, XKR8,
PPFIA4, CCKAR, IFT140, ZNF205-AS1, RPS13, UTP18, PRDM16, LOC100508797, BID, H3C3, HSF1, TAF2, KCNAB3, GLRX3, KRT31, RFX1, LHX5, LOC100129648, ZDHHC17, GPN2, CD44, ZNF460, PIWIL2, MRPL41, TMEM238L,
H2BC14, SLC22A5, DOT1L, GDNF, LCK, RAB11B, CCR10, S1PR2, CRHR1, H3-3B, DGCR2, TRIM9, MS4A6A, MKRN7P, KLRG1, CLN5, IL23A, NHERF4, ELP5, ARR3, ZNF33B, GPR176, STX3, MYEF2, ERC2-IT1,
NR6A1, KLF13, ELL, HAND2, IGLV6-57, VSX1, ZFHX2, IKZF4, LCAT, TLX2, ZC3H7B, POLD1, POLR3D, CELSR1, NTN3, DUX4L8, STK3, MYH7B, ALDH5A1, SLC18A1, ELP6, EPO, CLDN16, NET1, PLEKHH3,
OVOL1, LOC100288594, HEATR1, SLC12A7, FBXL18, CHRNA2, OTUD7B, PPP2CB, ZBED2, ADAMTSL3, RPL19, DHX16, TBC1D22B, OCA2, SMAD6, GALR2, ARFGEF1, UBA6, PI4KA, TLX1, TAF1B, CDHR2, ZDHHC11, FOXH1, SLC2A4RG,
SFTPC, PIGC, ITGA2, LOC100287590, MTMR3, LAMA4, GIT2, CRYBB3, OR1F2P, AGGF1, DCHS2, CSNK1G1, TRD, NTSR2, TSPY1, ZNF221, C8G, SLC25A17, WDR25, ERICH1, CCL2, OR10C1, GBA3, KLF5, CALCR,
SPEG, UBE2D3, DPP6, SIT1, PISD, YAP1, CABP2, HOXD3, VSIG10, SERINC5, WDR91, LHX1, TBX4, PCDHGA11, SCT, PRCP, PTPN3, KMT2D, POU3F3, CHD5, PDX1, ZNF43, MPDU1, GPR45, PCDHA10,
PGAP6, DOCK9, PALMD, AFDN, RASGRF1, NPHS1, CACNA1G, SMU1, IGFBP5, DPY19L1, PSMC5, ADCY1, SMARCC2, SARAF, TEDC2, GRM1, H2BC3, TOP2A, KRT8P12, AMELY, CHPF, AP2A2, COL6A2, ST13, MYO5A,
TPH1, IL16, SLC61A1, MTNR1A, LRFN3, PAQR4, KRT83, SLC5A4, STK4, CASKIN2, SUMO4, TNFRSF17, POU5F1P3, PRKAR2B, TRPC2, NXPH4, RHOD, AGER, DND1, ICOSLG, EIF3D, CAMK4, RHOF, AP4M1, UCP1,
MTERF4, NRSN2, ATAD2B, GNG13, RGSL1, HPX, NCR3, RBPJL, TTLL3, RNH1, AQP3, NDUFS3, SLC9A2, TRIM10, SAMD4A, CRKL, KCNC4, STX6, EPHB2, RAG2, NTRK2, DGCR8, MAPK8IP1, PCDH1, EHD3,
SERINC1, MAG, MYO10, RNF7, DNAJC13, EFL1, PTCD3, WNT16, TTC22, PCDHB1, SMA4, SMYD3, IGF2R, NOL12, TESK2, APOF, CDON, RGR, ZIC4, CYP2A7P1, HS6ST1, ZNF432, CASP10, SERPINA7, DDX56
